Organism: Homo sapiens
Source: Harmonizome dataset LINCS L1000 CMAP Chemical Perturbation Consensus Signatures
Set type: small molecule perturbation
Association: gene-small molecule associations by differential expression of gene following small molecule perturbation
Measurement: gene expression by L1000 assay

Increased expression (226):
TMEM50A, COL1A1, TNFRSF9, COL6A1, CYP26B1, DDR2, FYN, ADAM12, SLC2A6, CXCL13, TDO2, CDH11, CBLB, SLA, MTHFD2, H6PD, TESK1, PDCD4, LUM, PTPN2, KIF21B, AGFG2, TBC1D8, PRDM2, MMP19,
IDS, DCAF10, SOCS1, FBLN2, TMPRSS4, KLHDC2, CXCL9, CD72, ALAS1, TNFRSF1B, TBC1D9, RNMT, NCALD, NR1H3, MAP3K6, F5, OLFM1, COL1A2, ATP2B2, ANKRD12, ICOS, OLFML1, PDGFRA, SERPING1, CT55,
CDO1, KIAA0040, TWIST1, GIMAP5, JAG1, HECTD3, AKAP9, ANK3, PCOLCE, ZNF862, EOLA2-DT, CLEC2D, GFPT2, PPIEL, HTATSF1, FNBP1, CRMP1, BCL3, TCAF1, PDCD2, SDC2, CD3D, COL3A1, IL1R1, TOP2A,
PLA2G4C, MAP1A, PDS5A, RESF1, BCOR, SIRPG, KDSR, ALDOC, IRF1, SCGB2A2, RALGDS, STARD5, EPB41L2, NSUN5P1, YJU2B, KRT12, THBS2, IGFBP5, TM2D3, GHR, PCBD1, IQSEC1, PDE4DIP, EIF3I, ENPP4,
DOP1B, VASH2, CD248, ITK, WSB2, TSHZ2, NSUN5, TMSB15A, RCAN2, C2, GOLM1, GUSB, ENC1, SHFL, ARID5B, SGPL1, DCN, ITGB8, STAT4, HBP1, CFH, CCN5, PGRMC1, IRAK4, NCOA3,
PHKA2, COL5A1, PPFIA1, PTPN7, CCL19, AHR, GBP2, PLA2G2A, DRC9, SRSF4, SDHB, SLIT2, HOXC11, CYP1A2, RBM41, GLUD1, RAP1A, CD6, CYP3A4, RPAP3, MAGEA3, SLC35E2B, ADAMTS2, POPDC3, GAS7,
SLCO4A1, AADAC, ZNF23, PLXNA1, DUSP2, TM4SF4, IL21, SOX10, CFHR2, SLC36A1, PER1, GABRE, WDR13, VSIG4, CEBPG, CNOT6, CPT1A, CMPK1, ABCA8, UPF3B, OGT, PLA1A, CDH17, FKBP9, IFNG,
ZNF529, SSPN, GPR171, CCL21, CTC1, SHANK2, DAAM2, NGFR, CELSR2, CUL4B, PANK3, HOXC6, CHGA, LGALS4, EPS15, FAT4, HCLS1, RELN, CLIP3, RAB40B, ZSWIM8, PPP2R5B, GATAD1, PIK3CA, MEAF6,
CALHM2, LTA, PREP, TBCB, CORO2A, CMKLR1, TRIM21, ZKSCAN1, FYCO1, IL2RA, SUSD6, ZBTB43, TMPRSS2, INHBB, C6, GAS1, INSM1, ANKRA2, NEK1, NPR2, SERPINF1, CDK14, ADAMDEC1, GCC2, RALA,
EMP1

Decreased expression (374):
SLC22A6, DKK4, UMOD, SLC12A1, KL, ADGRA3, ZBTB33, CDH3, MOS, QPCTL, SLC22A8, SLC22A2, LIM2, RAVER2, G6PC3, NAT8B, NYX, SLC5A12, SLC47A1, SCTR, MSRA, FN3K, HCRTR1, SCAND1, GPR135,
HMBS, NELL1, CCDC33, AQP3, GIPR, SLC13A3, CD1E, S1PR2, SLC22A11, KLF3-AS1, CUBN, EMX1, FHIT, C3orf52, PYCR1, ROM1, CLN6, CC2D2B, RNF128, LYZL6, CRYAA, PDX1, GPR32, NIN, SLC5A2,
TSPO2, AVP, KCNJ15, SCN4A, APOL5, BBOX1, TM7SF3, SLC13A1, CRYBB3, F2RL3, NPHS2, GRIA4, DNAAF8, XCR1, DNTT, AQR, TNFRSF10C, AKAP3, RAB21, EPHX3, AQP2, NOX4, DHFRP3, ELOA2, VPS11,
KRT3, TEX13A, TEX10, NOP10, IPPK, OR2F2, KCNJ16, DERA, GRIK4, LDAH, DDO, TAS2R9, AGPAT5, GALR2, SLC4A4, EML3, MRM1, TAL1, RFX1, MYH15, EXOSC1, GALR1, GYPC, CHRM2, PRRG2,
ABHD8, BRME1, DOLK, CCT8L2, MROH9, GIPC1, OIP5, CDY1, OPRD1, DDX4, WDHD1, DRAP1, HEXA, LHX5, BMP15, LMO2, SIX5, NPEPL1, FBXW10B, RAB40A, HIGD1B, ZNF711, ADPGK, COMMD4, TSKS,
HBD, RPL28, FGF20, ADAM30, CCT2, PPY2P, INHA, SYTL2, SSNA1, SCNN1B, MRPL36, VENTX, HS3ST3B1, PPP1R37, LDHB, RLBP1, ERGIC3, MPIG6B, CHRNA5, ANKRD7, NAGPA, PARP2, NKX2-1, CHAT, JMJD4,
SAA3P, FAM216A, INCENP, NTN3, FAM90A1, CXCR2, SHCBP1, KRTAP1-3, TRIM17, RPLP1, SNCAIP, ATP11A, GRAP, KRT33A, TCF15, SLC4A8, MTNAP1, IRGC, ATP8B3, TUBBP5, GALNT14, IFNW1, TUBG1, TMED3, WNT6,
FSCN2, MAGEC3, CRYBA1, CLCA3P, CCDC82, TMX2, PIGQ, RNPS1, TREH, POLQ, TMPRSS11E, SOX1, PUM3, TYRO3, ARPC5L, CD1B, KIAA1549L, H4C1, MYO16, PROM1, PRKAA2, KCNG2, S1PR5, REXO5, SHH,
CXCR1, DNAJC11, NAGLU, MAPRE1, KANK1, IQCH, ZFP36L1, DUX4L8, SLC26A1, ZNF814, CALR, LILRA2, CCKBR, HRK, BCL2L10, NECTIN1, CDCP1, BPESC1, RGS12, ABCB9, PRDX2, TXLNG, CSF3R, PGM5, OPRL1,
MTSS2, AKT2, R3HCC1L, MYL1, HOXA3, TYRP1, WSCD1, BEX3, TBC1D30, RPRM, RXFP3, CHIA, HOXD12, ESM1, AP2M1, BARX1, TESPA1, GRK1, SRCAP, ADGRG1, GCM2, GFRA4, GSC2, TSHR, KCTD14,
MRPS11, FCN1, ZCCHC4, MTNR1A, SLC49A3, GATA1, DPEP1, MEPE, ARMC9, PKDREJ, SERPINB4, EFR3A, CCT4, CCAR2, NKX2-8, UNG, ADGB, CCDC70, CHRNE, CAPN9, PITPNM3, KBTBD11, SLCO4C1, TEK, CALML3,
EXOC6B, ASIC4, ZNF157, MLNR, H4C7, MAST4, TONSL, SETD3, FAM120C, APRT, ATP5F1A, CDH9, SLC25A31, ACO1, RPUSD2, ARPC2, AJAP1, KCNF1, IGSF1, SOX14, GPC5, ASTN1, TSPAN12, ZNF391, AHSP,
MGAT5, RBMXL2, PTH1R, TPSD1, TMCO1, CNPY2, RAB5IF, RPL8, P2RY2, BMP7, PRDM9, SAXO6, KIF26B, CLCNKB, ENPEP, MPG, AEN, COPS7A, S100A10, MRPS2, FOXE3, ADM, TEDC2, CYP24A1, OBSCN,
TAS2R13, ETV3, MCHR1, FAM110D, UGGT1, SERPINB3, GALNT3, NUP188, PI15, MCF2, LBX1, NPAS1, ATR, TNFRSF10D, ATP5F1E, METTL13, SLC22A13, SHQ1, GNRH2, HIC1, AAR2, HHIPL2, CHRNA1, ERVMER34-1, PTCRA,
NPHS1, RAD51, NUFIP1, SPRYD7, SLC12A3, PDZK1IP1, FGF3, DOT1L, MATN3, ASPSCR1, CAPN11, KCNQ4, JPH2, STMN3, CPAP, MDM4, MME, RAG1, KIFC3, TNFRSF1A, CNOT7, NMUR1, PRR34, HEXA-AS1

Gene set: BRD-K33998683
